GPR19
Homo sapiens, Harmonizome dataset CM4AI KOLF21J CRISPRi Gene Perturbation Atlas

G protein-coupled receptor 19.  (NCBI Entrez Gene Database, 2842)

Set type: gene perturbation
Association: gene-gene perturbation associations by differential expression of gene A following perturbation of gene B
Measurement: gene expression by RNA-seq

Increased expression (209):
SLC5A8, TNFSF14, RASSF10, PERM1, CFAP65, UCP3, MINAR2, SCNN1G, SSTR3, HES5, MBLAC1, SLC5A7, CHRNG, H1-6, NANOS3, ZEB2, GLUD2, PRSS41, FYB1, GPR26, SP7, UBA7, CCDC83, RNASE6, PCDHGA12,
BTBD16, TPH1, RBP4, FXYD4, KRTAP13-4, ARSH, SLC22A7, MAJIN, NEUROG2, LY6L, ADAT3, ICOS, SETSIP, MAS1, NMUR1, ICAM2, ROPN1B, MIOX, TSPAN1, IMPG1, HTR3B, ABCA8, GATA5, SOAT2, C3AR1,
SRPK3, ADRB1, CLDN14, CLDN16, SCEL, PNLIPRP1, TMOD4, DNAAF1, PLCZ1, TMPRSS3, BEST3, GPR85, TAS1R1, AXDND1, EDAR, LIPJ, ELAVL4, NKX3-2, FOLR1, SLFN11, TXLNB, STING1, IL4, SAMD11, GTSF1,
SAA4, CLEC17A, RGS21, PIWIL1, SLAMF1, TLR6, NR1H4, P2RY13, MAP3K19, FCRLB, CYP2A6, CTAGE9, AQP6, B4GALNT2, AQP7, CSTA, AMIGO1, DNAH12, IL21R, LOC107986837, CIMIP2C, MRGPRE, C11orf97, PRPH, MUC7,
PCDHGA3, MUC15, PCDHGA4, RSPH10B, LOC124901449, MS4A8, MAB21L1, COL17A1, PCDH12, MAB21L3, CIMIP2B, TAF7L, C8orf89, SPATA4, CIMIP1, EREG, ITGBL1, GP1BB, POTEF, OR52N5, PXT1, MMP1, CLCA4, MZB1, ZNF112,
TRPM5, SULT1C3, SNTN, GRAPL, ANGPTL7, MMP13, IL33, CHRDL2, IL40, PIK3C2G, MROH2A, LITAFD, DLX3, KRT15, TCF21, KIF4B, MOS, NYX, TYR, KCNA4, PAQR8, PAGE2B, ANKRD42-DT, ABCA13, DRICH1,
TMEM255A, TAF1A, CEP131, HELB, PCSK1N, RB1CC1, PTPRB, YEATS4, HSPA2, MEIS3, FAM217B, TMEM129, DDIT4, TLCD3B, OR56A3, CEND1, MCM10, GAD1, BAZ1A, C10orf105, ASMT, SPOCK2, CCKBR, NHS, ZNF227,
GMDS, ZBTB8A, SMAP1, ITGA2B, IFIT2, AKAP8, RAF1, MANBAL, JAML, KIF1C-AS1, COX6A2, TOR3A, TBX19, SOAT1, PUS7L, BORCS6, KTN1, KIF2A, RFX1, PLAG1, TJP3, NUDT16L1, PFKL, SERPINB6, IFNLR1,
HADHA, TXNL4A, PARD6G, ATP5PD, TROAP, ALAS1, TIRAP, RHBDD3, TCOF1

Decreased expression (90):
ITGA2, NPIPA7, ARHGDIG, SPATA31H1, ERI2, SGCG, EIF4G3, NLRP3, ALDH8A1, SAMD15, TSHZ1, NUTM2D, RLN3, FNDC7, TMEM171, CNTNAP4, TMEM176B, AP5S1, OR2AT4, LTB4R2, SLC35D3, HSPB2, ABLIM3, PAGE4, CASS4,
CLIC2, KLHL1, SYT5, FOXI3, SPATA32, STBD1, GLMN, QRICH1, ST8SIA4, SCML2, SSU72, PRR12, EPS8, RORB, H4C9, TENM4, GOT2, YLPM1, ZNF426, PANK4, ABCA12, ARSL, ERBIN, DAPK1, CAVIN1,
ICE2, FANCI, XPOT, SLC49A3, TCTA, LRRC57, KLHL12, SLC10A4, PAK1, PAXIP1, SLC4A9, USPL1, CDK20, JSRP1, ZNF671, PBX3, MINAR1, CDH10, LRRC8E, CD200R1L, RBM38, PALM, NAB2, TMED8, TRIM68,
DAGLB, HUWE1, DNM3, IBTK, FUT1, DMC1, ALG12, SFXN1, MYOCD, SPHK2, CBX4, ALG10, PGP, LRP10, ARMCX2
